# Dabrafenib_A-427

Organism: Homo sapiens
Source: Harmonizome dataset Tahoe Therapeutics Tahoe 100M Perturbation Atlas
Set type: drug perturbation
Association: gene-drug perturbation associations by differential expression of gene following drug perturbation
Measurement: gene expression by RNA-seq

Dabrafenib perturbation in A-427 cell line (Tahoe Therapeutics)

Increased expression (100):
VIM HSP90AB1 SCD HMGA2 HSP90AA1 SEMA3C SEMA3A YAP1 SERPINB2 RAB7A ASPH PITPNC1 ZSWIM6 HNRNPA1 MACF1 JMJD1C TPI1 ADIPOR2 RPL19 AKAP12 CSNK1A1 EIF4G1 EHBP1 ERO1A TPM3
ERC1 RRM2 NLGN1 HSPA8 CALR DST HIVEP2 INTS6 CMIP IPO7 CUBN EEF1G OSBPL8 HUWE1 ITGA2 DCBLD2 NFAT5 HSPD1 P4HB DDIT3 ITGB1 ANKRD17 ERRFI1 GJA1 SPTBN1
PCDH7 TRIO AREG PTGES3 DNAJA1 LOC102724023 FAT1 MCL1 HSPA9 CUX1 PPP6R3 DOCK1 WNK1 ASXL2 BRD2 LPP AGAP1 RASAL2 HSPH1 GOLGB1 DENND5A ARID1B SRGAP1 SETX HNRNPU
FNIP1 SYNE2 UAP1 CRIM1 EGR1 PDCD6 AFF4 SPATS2 RNF213 APLP2 MAGEA4 FLNA MYH9 TFPI IGF2BP3 PDGFC DIP2B PABPC1 EZR RPL7 MSRB3 XPOT EIF4G3 TUBA1B SIPA1L1

Decreased expression (100):
GAPDH, TMSB10, RPS27A, MDM2, ALDH1A1, MYL12B, CXADR, MGAT4C, AHNAK, NEK7, NUCKS1, ARL6IP1, RPS21, ATP5F1B, RPL23, RPL35A, ZNF217, ADGRG6, PTMA, TOP2A, WDR45B, RPS24, KDM3A, ERBB4, CNRIP1,
RPL38, FUS, THOC2, PNISR, RPL34, RPL8, ANKRD28, TNPO1, PFN1, RPLP1, ARHGAP12, MAP3K2, WSB1, XPO1, EIF4A2, MARCHF6, MATR3, ECT2, TAF1D, MED13L, GNB4, RPLP2, RPS15, TMEM123, ZBTB20,
PUM2, UBC, OXR1, ZNF292, KLHL24, DKK1, SMYD3, FEZ2, THOC1, H1-0, ZFR, SLC25A36, BTG3, RPL32, RPL26, CCNI, RPS6, TRMT112, CNOT2, CPOX, NDUFV2, CRISPLD1, RBM25, GASK1B, RAD21,
RNF13, CENPE, PPP2CA, CEP95, VCL, PPP2R2A, MIS18BP1, YBX3, TIGAR, GNAI1, SREK1, CLDN1, EDN1, BRWD1, RB1CC1, SINHCAF, PIK3CA, NKTR, IPMK, DDB2, RPS5, RPS13, KPNB1, ELF2, RPS19
